CPC001 VCAP 24H-cyclosporine-10.0
Homo sapiens, Enrichr library LINCS L1000 Chem Pert

Set type: genes differentially expressed after treatment with a drug or compound
Resource: https://clue.io/

Up-regulated or higher (79):
- AASS (aminoadipate-semialdehyde synthase)
- ABCA1 (ATP binding cassette subfamily A member 1)
- ADAMTS8 (ADAM metallopeptidase with thrombospondin type 1 motif 8)
- ADH5 (alcohol dehydrogenase 5 (class III), chi polypeptide)
- AKR1C2 (aldo-keto reductase family 1 member C2)
- AKT1 (AKT serine/threonine kinase 1)
- ALDH3B1 (aldehyde dehydrogenase 3 family member B1)
- ALMS1 (ALMS1 centrosome and basal body associated protein)
- ALOX5AP (arachidonate 5-lipoxygenase activating protein)
- ANKRD10 (ankyrin repeat domain 10)
- AP2S1 (adaptor related protein complex 2 subunit sigma 1)
- AP3S2 (adaptor related protein complex 3 subunit sigma 2)
- ARHGAP19 (Rho GTPase activating protein 19)
- ARHGAP22 (Rho GTPase activating protein 22)
- ARID4B (AT-rich interaction domain 4B)
- ASIC2 (acid sensing ion channel subunit 2)
- ASMTL (acetylserotonin O-methyltransferase like)
- ASPN (asporin)
- ATP2B1 (ATPase plasma membrane Ca2+ transporting 1)
- BBS10 (Bardet-Biedl syndrome 10)
- BMP7 (bone morphogenetic protein 7)
- CD40 (CD40 molecule)
- CDKN2D (cyclin dependent kinase inhibitor 2D)
- CELF2 (CUGBP Elav-like family member 2)
- CEP97 (centrosomal protein 97)
- CETN1 (centrin 1)
- CLCNKB (chloride voltage-gated channel Kb)
- CRBN (cereblon)
- CRYZ (crystallin zeta)
- CTRB2 (chymotrypsinogen B2)
- DBP (D-box binding PAR bZIP transcription factor)
- DGKZ (diacylglycerol kinase zeta)
- DNAI2 (dynein axonemal intermediate chain 2)
- DNMT3L (DNA methyltransferase 3 like)
- DPYSL4 (dihydropyrimidinase like 4)
- DRD1 (dopamine receptor D1)
- DTNA (dystrobrevin alpha)
- ENSA (endosulfine alpha)
- ESR1 (estrogen receptor 1)
- FGA (fibrinogen alpha chain)
- FKBP15 (FKBP prolyl isomerase family member 15)
- FNDC3A (fibronectin type III domain containing 3A)
- FZD1 (frizzled class receptor 1)
- GATA2 (GATA binding protein 2)
- GRM5 (glutamate metabotropic receptor 5)
- HAVCR1 (hepatitis A virus cellular receptor 1)
- HSPA1A (heat shock protein family A (Hsp70) member 1A)
- ITGA2B (integrin subunit alpha 2b)
- KDELR2 (KDEL endoplasmic reticulum protein retention receptor 2)
- KLHDC8A (kelch domain containing 8A)
- KRT4 (keratin 4)
- KRT84 (keratin 84)
- LSM14A (LSM14A mRNA processing body assembly factor)
- MAP4K5 (mitogen-activated protein kinase kinase kinase kinase 5)
- MAPKBP1 (mitogen-activated protein kinase binding protein 1)
- MFSD1 (major facilitator superfamily domain containing 1)
- MVB12B (multivesicular body subunit 12B)
- MYCBP (MYC binding protein)
- OGT (O-linked N-acetylglucosamine (GlcNAc) transferase)
- PDE4DIP (phosphodiesterase 4D interacting protein)
- PDK3 (pyruvate dehydrogenase kinase 3)
- PDLIM4 (PDZ and LIM domain 4)
- PGM5 (phosphoglucomutase 5)
- PMS2P3 (PMS1 homolog 2, mismatch repair system component pseudogene 3)
- PNLIPRP1 (pancreatic lipase related protein 1)
- PNOC (prepronociceptin)
- PPFIBP2 (PPFIB scaffold protein 2)
- PRG4 (proteoglycan 4)
- PSMA7 (proteasome 20S subunit alpha 7)
- PYGL (glycogen phosphorylase L)
- RFNG (RFNG O-fucosylpeptide 3-beta-N-acetylglucosaminyltransferase)
- S100A13 (S100 calcium binding protein A13)
- SGF29 (SAGA complex associated factor 29)
- SOX11 (SRY-box transcription factor 11)
- SYNGR3 (synaptogyrin 3)
- TAF1D (TATA-box binding protein associated factor, RNA polymerase I subunit D)
- TM4SF1 (transmembrane 4 L six family member 1)
- ZNF93 (zinc finger protein 93)
- ZPBP (zona pellucida binding protein)

Down-regulated or lower (51):
ACSL5, ACTL7A, ADK, AFF1, ALDH9A1, ASGR2, BAD, BCR, CDC25A, CETN3, CMPK1, CNOT4, CPNE3, CTNND1, CTTN, CYLC1, DDR1, DKK3, DPY19L2P2, DUSP3, EDA, EPHA7, ESRRA, FKBP4, FZD9,
GPR135, HUWE1, ID2, LHFPL6, LMX1B, LOC220594, MAP3K11, MIIP, MYCBP2, NIBAN1, NR2E3, ODR4, P4HA2, PLXND1, PPIE, PRKACA, PTPRC, PTPRO, PVR, RNF19A, SENP6, SLC35F2, TARBP1, TATDN2, TP53BP2,
USP7
